S107
Homo sapiens, Enrichr library Proteomics Drug Atlas 2023

Set type: proteins whose abundance changes after treatment with a compound
Resource: https://www.nature.com/articles/s41587-022-01539-0

Up-regulated or higher (144):
- SPRED2 (sprouty related EVH1 domain containing 2)
- FAM110C (family with sequence similarity 110 member C)
- ZNF658 (zinc finger protein 658)
- CFD (complement factor D)
- CDKN1C (cyclin dependent kinase inhibitor 1C)
- METAP2 (methionyl aminopeptidase 2)
- FNIP1 (folliculin interacting protein 1)
- GGT7 (gamma-glutamyltransferase 7)
- BRCA2 (BRCA2 DNA repair associated)
- CNTROB (centrobin, centriole duplication and spindle assembly protein)
- DCLRE1A (DNA cross-link repair 1A)
- RNF187 (ring finger protein 187)
- TFDP2 (transcription factor Dp-2)
- TMEM175 (transmembrane protein 175)
- MED10 (mediator complex subunit 10)
- EIF5A2 (eukaryotic translation initiation factor 5A2)
- LRR1 (leucine rich repeat protein 1)
- RBBP8 (RB binding protein 8, endonuclease)
- MSLN (mesothelin)
- DENND4B (DENN domain containing 4B)
- XRCC2 (X-ray repair cross complementing 2)
- COMMD9 (COMM domain containing 9)
- CRTC3 (CREB regulated transcription coactivator 3)
- CASP4 (caspase 4)
- DALRD3 (DALR anticodon binding domain containing 3)
- H2AZ1 (H2A.Z variant histone 1)
- RBFA (ribosome binding factor A)
- AUNIP (aurora kinase A and ninein interacting protein)
- TTLL4 (tubulin tyrosine ligase like 4)
- NHEJ1 (non-homologous end joining factor 1)
- GJB3 (gap junction protein beta 3)
- CCN3 (cellular communication network factor 3)
- TEDC2 (tubulin epsilon and delta complex 2)
- ZNF749 (zinc finger protein 749)
- CRIP1 (cysteine rich protein 1)
- FOXRED2 (FAD dependent oxidoreductase domain containing 2)
- CARHSP1 (calcium regulated heat stable protein 1)
- PITX1 (paired like homeodomain 1)
- PLEKHA3 (pleckstrin homology domain containing A3)
- S100A5 (S100 calcium binding protein A5)
- PKHD1 (PKHD1 ciliary IPT domain containing fibrocystin/polyductin)
- TTLL5 (tubulin tyrosine ligase like 5)
- SNX15 (sorting nexin 15)
- GLRX2 (glutaredoxin 2)
- GIN1 (gypsy retrotransposon integrase 1)
- BRWD1 (bromodomain and WD repeat domain containing 1)
- SPIN2B (spindlin family member 2B)
- IL17RB (interleukin 17 receptor B)
- FBXL3 (F-box and leucine rich repeat protein 3)
- JPT1 (Jupiter microtubule associated homolog 1)
- SYNE4 (spectrin repeat containing nuclear envelope family member 4)
- TREX1 (three prime repair exonuclease 1)
- RIPK4 (receptor interacting serine/threonine kinase 4)
- ZCCHC10 (zinc finger CCHC-type containing 10)
- GTSF1 (gametocyte specific factor 1)
- RELT (RELT TNF receptor)
- PARPBP (PARP1 binding protein)
- KDELR1 (KDEL endoplasmic reticulum protein retention receptor 1)
- RAB30 (RAB30, member RAS oncogene family)
- AEN (apoptosis enhancing nuclease)
- POLR2H (RNA polymerase II, I and III subunit H)
- HPS1 (HPS1 biogenesis of lysosomal organelles complex 3 subunit 1)
- HS6ST1 (heparan sulfate 6-O-sulfotransferase 1)
- FOSB (FosB proto-oncogene, AP-1 transcription factor subunit)
- ANGPTL4 (angiopoietin like 4)
- GAS6 (growth arrest specific 6)
- THBS2 (thrombospondin 2)
- SLF2 (SMC5/6 complex localization factor 2)
- HEMK1 (HemK methyltransferase 1, mitochondrial release factors N(5)-glutamine)
- PRSS23 (serine protease 23)
- PLA2G12A (phospholipase A2 group XIIA)
- TFAP2C (transcription factor AP-2 gamma)
- ZFYVE28 (zinc finger FYVE-type containing 28)
- HNRNPC (heterogeneous nuclear ribonucleoprotein C)
- HERC3 (HECT and RLD domain containing E3 ubiquitin protein ligase 3)
- MAPKBP1 (mitogen-activated protein kinase binding protein 1)
- ZNF175 (zinc finger protein 175)
- ZNF227 (zinc finger protein 227)
- PCOLCE2 (procollagen C-endopeptidase enhancer 2)
- DET1 (DET1 partner of COP1 E3 ubiquitin ligase)
- GREB1L (GREB1 like retinoic acid receptor coactivator)
- SOX4 (SRY-box transcription factor 4)
- MRPL50 (mitochondrial ribosomal protein L50)
- TMEM208 (transmembrane protein 208)
- DUSP5 (dual specificity phosphatase 5)
- BORCS5 (BLOC-1 related complex subunit 5)
- LRRK1 (leucine rich repeat kinase 1)
- SEMA6B (semaphorin 6B)
- ZNF799 (zinc finger protein 799)
- NTN1 (netrin 1)
- ABCD4 (ATP binding cassette subfamily D member 4)
- SLC25A26 (solute carrier family 25 member 26)
- CGRRF1 (cell growth regulator with ring finger domain 1)
- MED31 (mediator complex subunit 31)
- SLC25A36 (solute carrier family 25 member 36)
- TRAPPC5 (trafficking protein particle complex subunit 5)
- MRAS (muscle RAS oncogene homolog)
- DNAJB5 (DnaJ heat shock protein family (Hsp40) member B5)
- MIER3 (MIER family member 3)
- FZD2 (frizzled class receptor 2)
- COQ4 (coenzyme Q4)
- APBA3 (amyloid beta precursor protein binding family A member 3)
- HPS4 (HPS4 biogenesis of lysosomal organelles complex 3 subunit 2)
- ZNF707 (zinc finger protein 707)
- ZFPM1 (zinc finger protein, FOG family member 1)
- ZFAND2B (zinc finger AN1-type containing 2B)
- DYRK2 (dual specificity tyrosine phosphorylation regulated kinase 2)
- SET (SET nuclear proto-oncogene)
- CDPF1 (cysteine rich DPF motif domain containing 1)
- SMOX (spermine oxidase)
- NKD2 (NKD inhibitor of Wnt signaling pathway 2)
- KDF1 (keratinocyte differentiation factor 1)
- ANKLE1 (ankyrin repeat and LEM domain containing 1)
- SMAD1 (SMAD family member 1)
- LSM3 (LSM3 homolog, U6 small nuclear RNA and mRNA degradation associated)
- ZNF451 (zinc finger protein 451)
- DHRSX (dehydrogenase/reductase X-linked)
- KCNAB2 (potassium voltage-gated channel subfamily A regulatory beta subunit 2)
- SCLT1 (sodium channel and clathrin linker 1)
- CCPG1 (cell cycle progression 1)
- MATR3 (matrin 3)
- NPHP3 (nephrocystin 3)
- ATG4A (autophagy related 4A cysteine peptidase)
- CHSY3 (chondroitin sulfate synthase 3)
- FBXW5 (F-box and WD repeat domain containing 5)
- VMP1 (vacuole membrane protein 1)
- PCSK6 (proprotein convertase subtilisin/kexin type 6)
- PIM3 (Pim-3 proto-oncogene, serine/threonine kinase)
- CDX2 (caudal type homeobox 2)
- PRKCH (protein kinase C eta)
- ZBTB3 (zinc finger and BTB domain containing 3)
- RPUSD1 (RNA pseudouridine synthase domain containing 1)
- RPL26 (ribosomal protein L26)
- KLHL21 (kelch like family member 21)
- SPOP (speckle type BTB/POZ protein)
- ZSWIM9 (zinc finger SWIM-type containing 9)
- VRK1 (VRK serine/threonine kinase 1)
- C2CD3 (C2 domain containing 3 centriole elongation regulator)
- ENOX2 (ecto-NOX disulfide-thiol exchanger 2)
- NAV2 (neuron navigator 2)
- OSGIN1 (oxidative stress induced growth inhibitor 1)
- SLC10A4 (solute carrier family 10 member 4)
- ZNF346 (zinc finger protein 346)
- SGSM1 (small G protein signaling modulator 1)

Down-regulated or lower (147):
- TOR1AIP2 (torsin 1A interacting protein 2)
- FMNL1 (formin like 1)
- TMEM179B (transmembrane protein 179B)
- RNF111 (ring finger protein 111)
- PRDM16 (PR/SET domain 16)
- MFSD6 (major facilitator superfamily domain containing 6)
- MIDN (midnolin)
- GALNT6 (polypeptide N-acetylgalactosaminyltransferase 6)
- TTC9 (tetratricopeptide repeat domain 9)
- GMCL2 (germ cell-less 2, spermatogenesis associated)
- GUK1 (guanylate kinase 1)
- SLC29A2 (solute carrier family 29 member 2)
- MAST2 (microtubule associated serine/threonine kinase 2)
- ZDHHC2 (zDHHC palmitoyltransferase 2)
- GALNT11 (polypeptide N-acetylgalactosaminyltransferase 11)
- VCF1 (VCP nuclear cofactor family member 1)
- PLXNB1 (plexin B1)
- LRRC8B (leucine rich repeat containing 8 VRAC subunit B)
- PAFAH1B2 (platelet activating factor acetylhydrolase 1b catalytic subunit 2)
- PARD6A (par-6 family cell polarity regulator alpha)
- PCBD1 (pterin-4 alpha-carbinolamine dehydratase 1)
- LZTS1 (leucine zipper tumor suppressor 1)
- HMGA1 (high mobility group AT-hook 1)
- OSBPL7 (oxysterol binding protein like 7)
- ABCF1 (ATP binding cassette subfamily F member 1)
- SNX29 (sorting nexin 29)
- ZNF623 (zinc finger protein 623)
- RMDN2 (regulator of microtubule dynamics 2)
- SIGIRR (single Ig and TIR domain containing)
- SNAP91 (synaptosome associated protein 91)
- IL13RA1 (interleukin 13 receptor subunit alpha 1)
- CDK2AP1 (cyclin dependent kinase 2 associated protein 1)
- NAA80 (N-alpha-acetyltransferase 80, NatH catalytic subunit)
- RABAC1 (Rab acceptor 1)
- RNF166 (ring finger protein 166)
- CABLES2 (Cdk5 and Abl enzyme substrate 2)
- PACC1 (proton activated chloride channel 1)
- GATA6 (GATA binding protein 6)
- LAMA3 (laminin subunit alpha 3)
- CBR3 (carbonyl reductase 3)
- IQCE (IQ motif containing E)
- ATXN7L3B (ataxin 7 like 3B)
- PIP (prolactin induced protein)
- NEU3 (neuraminidase 3)
- CENPT (centromere protein T)
- CCDC90B (coiled-coil domain containing 90B)
- ATE1 (arginyltransferase 1)
- POF1B (POF1B actin binding protein)
- CILP2 (cartilage intermediate layer protein 2)
- RPE (ribulose-5-phosphate-3-epimerase)
- LCP1 (lymphocyte cytosolic protein 1)
- SVBP (small vasohibin binding protein)
- P4HA1 (prolyl 4-hydroxylase subunit alpha 1)
- BRK1 (BRICK1 subunit of SCAR/WAVE actin nucleating complex)
- LRFN3 (leucine rich repeat and fibronectin type III domain containing 3)
- ANKRD10 (ankyrin repeat domain 10)
- MAP2K5 (mitogen-activated protein kinase kinase 5)
- ZNF444 (zinc finger protein 444)
- MDP1 (magnesium dependent phosphatase 1)
- BRF2 (BRF2 general transcription factor IIIB subunit)
- CRYM (crystallin mu)
- ING4 (inhibitor of growth family member 4)
- NHLRC3 (NHL repeat containing 3)
- ZSWIM3 (zinc finger SWIM-type containing 3)
- EPHB3 (EPH receptor B3)
- GATA2 (GATA binding protein 2)
- SYNPO (synaptopodin)
- CALHM2 (calcium homeostasis modulator family member 2)
- TXN2 (thioredoxin 2)
- CCNQ (cyclin Q)
- ZFHX3 (zinc finger homeobox 3)
- NCKAP5L (NCK associated protein 5 like)
- TMEM64 (transmembrane protein 64)
- KMT2E (lysine methyltransferase 2E (inactive))
- KLHL17 (kelch like family member 17)
- PUDP (pseudouridine 5'-phosphatase)
- ZNF33A (zinc finger protein 33A)
- OBSL1 (obscurin like cytoskeletal adaptor 1)
- MKRN3 (makorin ring finger protein 3)
- CCSER1 (coiled-coil serine rich protein 1)
- SLC35F6 (solute carrier family 35 member F6)
- IGFN1 (immunoglobulin like and fibronectin type III domain containing 1)
- OSCP1 (organic solute carrier partner 1)
- DNAH1 (dynein axonemal heavy chain 1)
- MMGT1 (membrane magnesium transporter 1)
- ZG16B (zymogen granule protein 16B)
- PLEKHG6 (pleckstrin homology and RhoGEF domain containing G6)
- TNFRSF12A (TNF receptor superfamily member 12A)
- TGFBR3 (transforming growth factor beta receptor 3)
- RGL3 (ral guanine nucleotide dissociation stimulator like 3)
- ALKBH5 (alkB homolog 5, RNA demethylase)
- DNAH6 (dynein axonemal heavy chain 6)
- WSB1 (WD repeat and SOCS box containing 1)
- GFOD1 (Gfo/Idh/MocA-like oxidoreductase domain containing 1)
- ASTE1 (asteroid structure-specific endonuclease 1)
- HMGA2 (high mobility group AT-hook 2)
- PLCB1 (phospholipase C beta 1)
- PLEKHA6 (pleckstrin homology domain containing A6)
- MED29 (mediator complex subunit 29)
- ARG2 (arginase 2)
- ST6GAL1 (ST6 beta-galactoside alpha-2,6-sialyltransferase 1)
- HEXIM2 (HEXIM P-TEFb complex subunit 2)
- AMPD1 (adenosine monophosphate deaminase 1)
- KSR2 (kinase suppressor of ras 2)
- ZNF200 (zinc finger protein 200)
- TAPT1 (transmembrane anterior posterior transformation 1)
- ONECUT3 (one cut homeobox 3)
- CCDC102A (coiled-coil domain containing 102A)
- HOXA9 (homeobox A9)
- STOML1 (stomatin like 1)
- MYBPC1 (myosin binding protein C1)
- MRNIP (MRN complex interacting protein)
- DPY30 (dpy-30 histone methyltransferase complex regulatory subunit)
- BAHCC1 (BAH domain and coiled-coil containing 1)
- THAP1 (THAP domain containing 1)
- NAXD (NAD(P)HX dehydratase)
- COL14A1 (collagen type XIV alpha 1 chain)
- NECTIN1 (nectin cell adhesion molecule 1)
- SLC61A1 (solute carrier family 61 member 1)
- GLRX (glutaredoxin)
- RNF145 (ring finger protein 145)
- LRP10 (LDL receptor related protein 10)
- CRAT (carnitine O-acetyltransferase)
- BTN2A1 (butyrophilin subfamily 2 member A1)
- TOMM5 (translocase of outer mitochondrial membrane 5)
- CHKB (choline kinase beta)
- AZGP1 (alpha-2-glycoprotein 1, zinc-binding)
- CASZ1 (castor zinc finger 1)
- PHLPP2 (PH domain and leucine rich repeat protein phosphatase 2)
- SYT7 (synaptotagmin 7)
- PRKD3 (protein kinase D3)
- PKNOX1 (PBX/knotted 1 homeobox 1)
- IFT22 (intraflagellar transport 22)
- CCNY (cyclin Y)
- KDELR2 (KDEL endoplasmic reticulum protein retention receptor 2)
- ZNF516 (zinc finger protein 516)
- NDFIP2 (Nedd4 family interacting protein 2)
- APOBEC3G (apolipoprotein B mRNA editing enzyme catalytic subunit 3G)
- RPGR (retinitis pigmentosa GTPase regulator)
- ATP6V0A1 (ATPase H+ transporting V0 subunit a1)
- FZD7 (frizzled class receptor 7)
- RUSC2 (RUN and SH3 domain containing 2)
- NOL3 (nucleolar protein 3)
- CASP9 (caspase 9)
- ENPP5 (ectonucleotide pyrophosphatase/phosphodiesterase family member 5)
- TIGD2 (tigger transposable element derived 2)
- SESN1 (sestrin 1)
